Gene list: AD-24-KU93_0.01uM
Species: Homo sapiens
Database: Harmonizome dataset NIBR DRUG-seq U2OS MoA Box Gene Expression Profiles
Description: Dose=0.01uM, (6,7-dimethoxy-3,4-dihydroisoquinolin-2(1H)-yl){2-[(4-methoxyphenyl)amino]-1,3-thiazol-4-yl}methanone (Novartis, 1096807)
Link: https://pubchem.ncbi.nlm.nih.gov/compound/1096807
Set type: drug perturbation
Association: gene-drug perturbation associations by differential expression of gene following drug perturbation
Measurement: gene expression by RNA-seq

Increased expression (15):
- FKBP1A (FKBP prolyl isomerase 1A)
- PDIA4 (protein disulfide isomerase family A member 4)
- NOP53 (NOP53 ribosome biogenesis factor)
- APRT (adenine phosphoribosyltransferase)
- CD63 (CD63 molecule)
- RPS18 (ribosomal protein S18)
- MRPL13 (mitochondrial ribosomal protein L13)
- VKORC1 (vitamin K epoxide reductase complex subunit 1)
- CDC20 (cell division cycle 20)
- RPL10A (ribosomal protein L10a)
- ORMDL1 (ORMDL sphingolipid biosynthesis regulator 1)
- NDUFA7 (NADH:ubiquinone oxidoreductase subunit A7)
- VAPA (VAMP associated protein A)
- CIAO2B (cytosolic iron-sulfur assembly component 2B)
- SLC12A7 (solute carrier family 12 member 7)

Decreased expression (11):
- INTS7 (integrator complex subunit 7)
- TSC22D1 (TSC22 domain family member 1)
- NDUFC1 (NADH:ubiquinone oxidoreductase subunit C1)
- MVP (major vault protein)
- RSL1D1 (ribosomal L1 domain containing 1)
- HNRNPDL (heterogeneous nuclear ribonucleoprotein D like)
- ENO2 (enolase 2)
- ZDHHC8 (zDHHC palmitoyltransferase 8)
- PLTP (phospholipid transfer protein)
- IFT38 (intraflagellar transport 38)
- FZD9 (frizzled class receptor 9)
